# CPC007 PC3 6H-fu jmbii127b-10.0

Organism: Homo sapiens
Source: Enrichr library LINCS L1000 Chem Pert
Set type: genes differentially expressed after treatment with a drug or compound
Resource: https://clue.io/

Up-regulated or higher (34):
- HEG1 (heart development protein with EGF like domains 1)
- SSTR3 (somatostatin receptor 3)
- SLC30A10 (solute carrier family 30 member 10)
- PRDM16 (PR/SET domain 16)
- DICER1 (dicer 1, ribonuclease III)
- RFPL2 (ret finger protein like 2)
- BARX1 (BARX homeobox 1)
- SCARB1 (scavenger receptor class B member 1)
- DEXI (Dexi homolog)
- POP5 (POP5 ribonuclease P/MRP subunit)
- PLSCR2 (phospholipid scramblase 2)
- SIKE1 (suppressor of IKBKE 1)
- PTK2B (protein tyrosine kinase 2 beta)
- ITGB3 (integrin subunit beta 3)
- CACNA1A (calcium voltage-gated channel subunit alpha1 A)
- RFX1 (regulatory factor X1)
- DNM3 (dynamin 3)
- IGHM (immunoglobulin heavy constant mu)
- ALDH18A1 (aldehyde dehydrogenase 18 family member A1)
- SLC22A1 (solute carrier family 22 member 1)
- NALF2 (NALCN channel auxiliary factor 2)
- ATP2B2 (ATPase plasma membrane Ca2+ transporting 2)
- PGM1 (phosphoglucomutase 1)
- SLC38A6 (solute carrier family 38 member 6)
- CARTPT (CART prepropeptide)
- RPL18 (ribosomal protein L18)
- PLS3 (plastin 3)
- RASGRP2 (RAS guanyl releasing protein 2)
- SLC29A1 (solute carrier family 29 member 1 (Augustine blood group))
- PLP1 (proteolipid protein 1)
- PLXNA1 (plexin A1)
- ALDOB (aldolase, fructose-bisphosphate B)
- HMOX1 (heme oxygenase 1)
- GGCX (gamma-glutamyl carboxylase)

Down-regulated or lower (52):
- ALPK1 (alpha kinase 1)
- APOL5 (apolipoprotein L5)
- APOOL (apolipoprotein O like)
- ARHGAP28 (Rho GTPase activating protein 28)
- ARID5B (AT-rich interaction domain 5B)
- ARMH3 (armadillo like helical domain containing 3)
- BLVRB (biliverdin reductase B)
- BMP7 (bone morphogenetic protein 7)
- BRCA1 (BRCA1 DNA repair associated)
- BZW1 (basic leucine zipper and W2 domains 1)
- C2orf68 (chromosome 2 open reading frame 68)
- C2orf72 (chromosome 2 open reading frame 72)
- CACNA1D (calcium voltage-gated channel subunit alpha1 D)
- CALM1 (calmodulin 1)
- CASK (calcium/calmodulin dependent serine protein kinase)
- CCDC144A (coiled-coil domain containing 144A)
- CCL18 (C-C motif chemokine ligand 18)
- CHAT (choline O-acetyltransferase)
- CHML (CHM like Rab escort protein)
- CHRNA3 (cholinergic receptor nicotinic alpha 3 subunit)
- CLCN4 (Cl-/H+ antiporter 4)
- CLDN7 (claudin 7)
- COMT (catechol-O-methyltransferase)
- CTSE (cathepsin E)
- DCTN3 (dynactin subunit 3)
- DNAJB4 (DnaJ heat shock protein family (Hsp40) member B4)
- DSN1 (DSN1 component of MIS12 kinetochore complex)
- EFR3B (EFR3 homolog B)
- ERAL1 (Era like 12S mitochondrial rRNA chaperone 1)
- ETS2 (ETS proto-oncogene 2, transcription factor)
- FGA (fibrinogen alpha chain)
- GLB1L (galactosidase beta 1 like)
- HCRTR2 (hypocretin receptor 2)
- HDGFL3 (HDGF like 3)
- ID4 (inhibitor of DNA binding 4)
- IDH3A (isocitrate dehydrogenase (NAD(+)) 3 catalytic subunit alpha)
- IKBKB (inhibitor of nuclear factor kappa B kinase subunit beta)
- INTS3 (integrator complex subunit 3)
- KLHL27 (kelch like family member 27)
- NELFB (negative elongation factor complex member B)
- NUP133 (nucleoporin 133)
- OR2B2 (olfactory receptor family 2 subfamily B member 2)
- P2RY14 (purinergic receptor P2Y14)
- P2RY2 (purinergic receptor P2Y2)
- POLR2K (RNA polymerase II, I and III subunit K)
- PRKCQ (protein kinase C theta)
- RUVBL1 (RuvB like AAA ATPase 1)
- SLC35F6 (solute carrier family 35 member F6)
- ZWILCH (zwilch kinetochore protein)
- ZWINT (ZW10 interacting kinetochore protein)
- ZXDB (zinc finger X-linked duplicated B)
- ZXDC (ZXD family zinc finger C)
